Organism: Homo sapiens
Source: Harmonizome dataset Carcinogenome Chemical Perturbation Carcinogenicity Signatures
Set type: small molecule perturbation
Association: gene-small molecule perturbation associations by differential expression of gene following small molecule perturbation
Measurement: gene expression by L1000 assay

Increased expression (18):
- NOTCH1 (notch receptor 1)
- CHMP6 (charged multivesicular body protein 6)
- CHN1 (chimerin 1)
- ABCC5 (ATP binding cassette subfamily C member 5)
- UBQLN2 (ubiquilin 2)
- TREM1 (triggering receptor expressed on myeloid cells 1)
- SMIM40 (small integral membrane protein 40)
- CYCS (cytochrome c, somatic)
- GRWD1 (glutamate rich WD repeat containing 1)
- MAP7 (microtubule associated protein 7)
- HLA-DMA (major histocompatibility complex, class II, DM alpha)
- RRS1 (regulator of ribosome synthesis 1)
- TIMM22 (translocase of inner mitochondrial membrane 22)
- SKIC8 (SKI8 subunit of superkiller complex)
- STXBP2 (syntaxin binding protein 2)
- SFTPB (surfactant protein B)
- DIPK1A (divergent protein kinase domain 1A)
- RAB4A (RAB4A, member RAS oncogene family)

Decreased expression (21):
DNM1L, CD320, C2CD5, HSD17B11, MRPS16, CNDP2, IARS2, PRCP, PKIG, PPP2R3C, CCNB2, PCNA, TOR1A, MACF1, ETNK1, MPC2, RNF167, YARS2, REEP5, RALA, CMAS

Gene list: CRCGN010_HEPG2_24H:F12
DMSO perturbation at 24 h in HEPG2 (Carcinogenome)
